Set: CPC015 SKB 24H-trichostatin a-10.0
Species: Homo sapiens
Database: Enrichr library LINCS L1000 Chem Pert
Set type: genes differentially expressed after treatment with a drug or compound
Resource: https://clue.io/

Up-regulated or higher (113):
ACAT2, ACOT9, ACOX1, ACRV1, ADD3, ADI1, AHCY, AHCYL2, AKAP1, AKR7A2, ALDH18A1, ALDOB, AMZ2, APBB2, APMAP, APOOL, ARL4C, ARPP19, ASS1, ATP5MG, ATRN, BABAM2, BASP1, BCL7B, BMP15,
BNC2, C14orf93, C1QB, C6orf62, C9ORF38, CA12, CA9, CACNA1D, CALCRL, CANT1, CASR, CCL18, CD1B, CDC14B, CDC25A, CEP97, CLSTN1, CMPK1, CNOT4, COL1A1, COPS7B, COPS8, CPNE3, CREBL2, CTNNA1,
DAG1, DCTN5, DDX27, DHRS12, DKK3, DLK2, DNPH1, DPT, DPY19L2P2, DRG1, EIF2B2, ELAVL4, ELK1, EN1, ENPP1, EPS8L1, FAM50B, FLAD1, FLJ11292, FRMD4B, GADD45A, GHR, GNAQ, GOLGA1, HEBP1,
HLA-DRA, HMBS, HMOX2, HNRNPL, HSPH1, IQGAP1, KCNQ1, KEAP1, KNOP1, LAMA3, MAP3K4, MELK, MIF, MINDY1, NAXD, NFKB2, NOTCH1, NT5DC2, PIK3R3, PLXND1, PNP, PTK2, PTK2B, RIPOR1, SPAG7,
ST6GALNAC2, TAF7L, TCP10L3, TEDC2, TENT4A, TMEM230, TMEM259, TMEM97, TOR1A, TRIM2, ZNF821, ZNF862, ZNF91

Down-regulated or lower (148):
- AAK1 (AP2 associated kinase 1)
- AARSD1 (alanyl-tRNA synthetase domain containing 1)
- AASDHPPT (aminoadipate-semialdehyde dehydrogenase-phosphopantetheinyl transferase)
- AASS (aminoadipate-semialdehyde synthase)
- ACTR2 (actin related protein 2)
- ACVR1 (activin A receptor type 1)
- ADA (adenosine deaminase)
- ADCY2 (adenylate cyclase 2)
- ADH5 (alcohol dehydrogenase 5 (class III), chi polypeptide)
- ADSL (adenylosuccinate lyase)
- AHR (aryl hydrocarbon receptor)
- AK4 (adenylate kinase 4)
- AKIRIN2-AS1
- AKR1A1 (aldo-keto reductase family 1 member A1)
- AKT3 (AKT serine/threonine kinase 3)
- ALG12 (ALG12 alpha-1,6-mannosyltransferase)
- ALMS1 (ALMS1 centrosome and basal body associated protein)
- ALX3 (ALX homeobox 3)
- AMACR (alpha-methylacyl-CoA racemase)
- ANK2 (ankyrin 2)
- APRT (adenine phosphoribosyltransferase)
- ARHGAP32 (Rho GTPase activating protein 32)
- ARHGAP33 (Rho GTPase activating protein 33)
- ASAP3 (ArfGAP with SH3 domain, ankyrin repeat and PH domain 3)
- ASMT (acetylserotonin O-methyltransferase)
- ATF4 (activating transcription factor 4)
- ATP2A3 (ATPase sarcoplasmic/endoplasmic reticulum Ca2+ transporting 3)
- ATP8A1 (ATPase phospholipid transporting 8A1)
- ATP8B2 (ATPase phospholipid transporting 8B2)
- ATP9A (ATPase phospholipid transporting 9A)
- BABAM2 (BRISC and BRCA1 A complex member 2)
- BCKDK (branched chain keto acid dehydrogenase kinase)
- BCR (BCR activator of RhoGEF and GTPase)
- BHLHE40 (basic helix-loop-helix family member e40)
- BICD2 (BICD cargo adaptor 2)
- BLCAP (BLCAP apoptosis inducing factor)
- BPHL (biphenyl hydrolase like)
- CA4 (carbonic anhydrase 4)
- CAD (carbamoyl-phosphate synthetase 2, aspartate transcarbamylase, and dihydroorotase)
- CASP6 (caspase 6)
- CCDC81 (coiled-coil domain containing 81)
- CCDC91 (coiled-coil domain containing 91)
- CD52 (CD52 molecule)
- CDC14A (cell division cycle 14A)
- CDC45 (cell division cycle 45)
- CDH6 (cadherin 6)
- CFLAR (CASP8 and FADD like apoptosis regulator)
- CHIC2 (cysteine rich hydrophobic domain 2)
- CLCA1 (chloride channel accessory 1)
- CLEC7A (C-type lectin domain containing 7A)
- CNOT8 (CCR4-NOT transcription complex subunit 8)
- COX7C (cytochrome c oxidase subunit 7C)
- CTRL (chymotrypsin like)
- CTSE (cathepsin E)
- CYTH1 (cytohesin 1)
- DARS1 (aspartyl-tRNA synthetase 1)
- DDX23 (DEAD-box helicase 23)
- DDX31 (DEAD-box helicase 31)
- DENR (density regulated re-initiation and release factor)
- DGCR6L (DiGeorge syndrome critical region gene 6 like)
- DICER1 (dicer 1, ribonuclease III)
- DNAJC6 (DnaJ heat shock protein family (Hsp40) member C6)
- DNTTIP2 (deoxynucleotidyltransferase terminal interacting protein 2)
- EIF3M (eukaryotic translation initiation factor 3 subunit M)
- EIF4B (eukaryotic translation initiation factor 4B)
- EIF5A (eukaryotic translation initiation factor 5A)
- ENTREP3 (endosomal transmembrane epsin interactor 3)
- EPRS1 (glutamyl-prolyl-tRNA synthetase 1)
- EPS8L3 (EPS8 signaling adaptor L3)
- FAM120A (family with sequence similarity 120 member A)
- FAM131B (family with sequence similarity 131 member B)
- FBLN1 (fibulin 1)
- FOXG1 (forkhead box G1)
- FRMPD4 (FERM and PDZ domain containing 4)
- GAPDH (glyceraldehyde-3-phosphate dehydrogenase)
- GRIK1 (glutamate ionotropic receptor kainate type subunit 1)
- GRM4 (glutamate metabotropic receptor 4)
- GRM5 (glutamate metabotropic receptor 5)
- HAX1 (HCLS1 associated protein X-1)
- HBB (hemoglobin subunit beta)
- HDAC6 (histone deacetylase 6)
- HLA-DMA (major histocompatibility complex, class II, DM alpha)
- HSD17B11 (hydroxysteroid 17-beta dehydrogenase 11)
- ID4 (inhibitor of DNA binding 4)
- IER3IP1 (immediate early response 3 interacting protein 1)
- IGFALS (insulin like growth factor binding protein acid labile subunit)
- IGFBP1 (insulin like growth factor binding protein 1)
- IKBKB (inhibitor of nuclear factor kappa B kinase subunit beta)
- IL1A (interleukin 1 alpha)
- IL22RA1 (interleukin 22 receptor subunit alpha 1)
- ILK (integrin linked kinase)
- INHBE (inhibin subunit beta E)
- ISG20 (interferon stimulated exonuclease gene 20)
- ITGA5 (integrin subunit alpha 5)
- ITGA6 (integrin subunit alpha 6)
- JPT2 (Jupiter microtubule associated homolog 2)
- KBTBD2 (kelch repeat and BTB domain containing 2)
- KDELR3 (KDEL endoplasmic reticulum protein retention receptor 3)
- KIF5C (kinesin family member 5C)
- KIR2DL2 (killer cell immunoglobulin like receptor, two Ig domains and long cytoplasmic tail 2)
- KLF9 (KLF transcription factor 9)
- KNL1 (kinetochore scaffold 1)
- LDB3 (LIM domain binding 3)
- LILRA5 (leukocyte immunoglobulin like receptor A5)
- LILRB2 (leukocyte immunoglobulin like receptor B2)
- LINC01565 (long independently transcribed non-coding RNA 1565)
- LINC03124 (long independently transcribed non-coding RNA 3124)
- LPCAT4 (lysophosphatidylcholine acyltransferase 4)
- LSM5 (LSM5 homolog, U6 small nuclear RNA and mRNA degradation associated)
- MAP1LC3C (microtubule associated protein 1 light chain 3 gamma)
- MFAP3L (microfibril associated protein 3 like)
- MFNG (MFNG O-fucosylpeptide 3-beta-N-acetylglucosaminyltransferase)
- MMP2 (matrix metallopeptidase 2)
- MOG (myelin oligodendrocyte glycoprotein)
- NCKAP1 (NCK associated protein 1)
- NOSIP (nitric oxide synthase interacting protein)
- NPBWR2 (neuropeptides B and W receptor 2)
- NUCB2 (nucleobindin 2)
- NUP133 (nucleoporin 133)
- NUP98 (nucleoporin 98 and 96 precursor)
- OAZ2 (ornithine decarboxylase antizyme 2)
- PDE4DIP (phosphodiesterase 4D interacting protein)
- PLK1 (polo like kinase 1)
- PPAN (peter pan homolog)
- PPFIBP2 (PPFIB scaffold protein 2)
- PPP1CA (protein phosphatase 1 catalytic subunit alpha)
- PRAF2 (PRA1 domain family member 2)
- PTGDR (prostaglandin D2 receptor)
- PTGER3 (prostaglandin E receptor 3)
- PTGES (prostaglandin E synthase)
- RFX5 (regulatory factor X5)
- RITA1 (RBPJ interacting and tubulin associated 1)
- SH3BP5 (SH3 domain binding protein 5)
- SHB (SH2 domain containing adaptor protein B)
- SLC19A4P (solute carrier family 19 member 4, pseudogene)
- SNHG20 (small nucleolar RNA host gene 20)
- ST8SIA3 (ST8 alpha-N-acetyl-neuraminide alpha-2,8-sialyltransferase 3)
- TAX1BP1 (Tax1 binding protein 1)
- TCERG1 (transcription elongation regulator 1)
- TCF12 (transcription factor 12)
- TCF3 (transcription factor 3)
- TOP2A (DNA topoisomerase II alpha)
- UTP25 (UTP25 small subunit processome component)
- VIPAS39 (VPS33B interacting protein, apical-basolateral polarity regulator, spe-39 homolog)
- VPS26C (VPS26 endosomal protein sorting factor C)
- ZNF783 (zinc finger protein 783)
- ZNHIT2 (zinc finger HIT-type containing 2)
- ZNHIT6 (zinc finger HIT-type containing 6)
